Gene list: Bicalutamide_HepG2/C3A
Species: Homo sapiens
Database: Harmonizome dataset Tahoe Therapeutics Tahoe 100M Perturbation Atlas
Description: Bicalutamide perturbation in HepG2/C3A cell line (Tahoe Therapeutics)
Set type: drug perturbation
Association: gene-drug perturbation associations by differential expression of gene following drug perturbation
Measurement: gene expression by RNA-seq

Increased expression (100):
- AKAP12 (A-kinase anchoring protein 12)
- DSPP (dentin sialophosphoprotein)
- DCBLD2 (discoidin, CUB and LCCL domain containing 2)
- ASPH (aspartate beta-hydroxylase)
- ERRFI1 (ERBB receptor feedback inhibitor 1)
- GBE1 (1,4-alpha-glucan branching enzyme 1)
- SAMD4A (sterile alpha motif domain containing 4A)
- BNIP3 (BCL2 interacting protein 3)
- VEGFA (vascular endothelial growth factor A)
- HIVEP2 (HIVEP zinc finger 2)
- VCL (vinculin)
- EEF1A1 (eukaryotic translation elongation factor 1 alpha 1)
- EHBP1 (EH domain binding protein 1)
- PLIN2 (perilipin 2)
- ATXN1 (ataxin 1)
- RPS6KA3 (ribosomal protein S6 kinase A3)
- SCN9A (sodium voltage-gated channel alpha subunit 9)
- TNS1 (tensin 1)
- FRMD5 (FERM domain containing 5)
- DST (dystonin)
- CP (ceruloplasmin)
- MAGI2 (membrane associated guanylate kinase, WW and PDZ domain containing 2)
- STK39 (serine/threonine kinase 39)
- DLC1 (DLC1 Rho GTPase activating protein)
- MPZL2 (myelin protein zero like 2)
- SLC41A2 (solute carrier family 41 member 2)
- PTPRM (protein tyrosine phosphatase receptor type M)
- STC2 (stanniocalcin 2)
- CD109 (CD109 molecule)
- PCGF5 (polycomb group ring finger 5)
- GPC6 (glypican 6)
- RIN2 (Ras and Rab interactor 2)
- FILIP1L (filamin A interacting protein 1 like)
- ARFGEF3 (ARFGEF family member 3)
- ARHGAP9 (Rho GTPase activating protein 9)
- FAM13A (family with sequence similarity 13 member A)
- PARP4 (poly(ADP-ribose) polymerase family member 4)
- PRAG1 (PEAK1 related, kinase-activating pseudokinase 1)
- RIGI (RNA sensor RIG-I)
- ARL5B (ARF like GTPase 5B)
- ZHX2 (zinc fingers and homeoboxes 2)
- PRELID2 (PRELI domain containing 2)
- IGFBP3 (insulin like growth factor binding protein 3)
- DISC1 (DISC1 scaffold protein)
- STAT1 (signal transducer and activator of transcription 1)
- DTNA (dystrobrevin alpha)
- BZW1 (basic leucine zipper and W2 domains 1)
- SPATA13 (spermatogenesis associated 13)
- PTTG1IP (PTTG1 interacting protein)
- FHL2 (four and a half LIM domains 2)
- EGLN1 (egl-9 family hypoxia inducible factor 1)
- RAD51B (RAD51 paralog B)
- NGLY1 (N-glycanase 1)
- MXI1 (MAX interactor 1, dimerization protein)
- NPAS2 (neuronal PAS domain protein 2)
- PITPNC1 (phosphatidylinositol transfer protein cytoplasmic 1)
- SPATS2L (spermatogenesis associated serine rich 2 like)
- KIAA1217 (KIAA1217)
- CPQ (carboxypeptidase Q)
- SPTBN1 (spectrin beta, non-erythrocytic 1)
- VCAN (versican)
- PEG3 (paternally expressed 3)
- BCAR3 (BCAR3 adaptor protein, NSP family member)
- BHLHE40 (basic helix-loop-helix family member e40)
- CYTH1 (cytohesin 1)
- ZNF804A (zinc finger protein 804A)
- RNASET2 (ribonuclease T2)
- LAMA4 (laminin subunit alpha 4)
- SLC7A2 (solute carrier family 7 member 2)
- TAFA5 (TAFA chemokine like family member 5)
- ASAP1 (ArfGAP with SH3 domain, ankyrin repeat and PH domain 1)
- BMERB1 (bMERB domain containing 1)
- RAB6A (RAB6A, member RAS oncogene family)
- SLC20A2 (solute carrier family 20 member 2)
- NREP (neuronal regeneration related protein)
- ARHGAP21 (Rho GTPase activating protein 21)
- JPH2 (junctophilin 2)
- STK38L (serine/threonine kinase 38 like)
- ZFP36L2 (ZFP36 like 2 zinc finger CCCH-type)
- AGAP1 (ArfGAP with GTPase domain, ankyrin repeat and PH domain 1)
- STK17A (serine/threonine kinase 17a)
- NR3C1 (nuclear receptor subfamily 3 group C member 1)
- FAM110C (family with sequence similarity 110 member C)
- NT5C3A (5'-nucleotidase, cytosolic IIIA)
- KDM7A (lysine demethylase 7A)
- UGT2B7 (UDP glucuronosyltransferase family 2 member B7)
- SH3BGRL2 (SH3 domain binding glutamate rich protein like 2)
- MX2 (MX dynamin like GTPase 2)
- PDLIM5 (PDZ and LIM domain 5)
- PCK1 (phosphoenolpyruvate carboxykinase 1)
- PHYHIPL (phytanoyl-CoA 2-hydroxylase interacting protein like)
- RYR2 (ryanodine receptor 2)
- JMY (junction mediating and regulatory protein, p53 cofactor)
- PTBP3 (polypyrimidine tract binding protein 3)
- SDC2 (syndecan 2)
- ATP10A (ATPase phospholipid transporting 10A (putative))
- CSGALNACT1 (chondroitin sulfate N-acetylgalactosaminyltransferase 1)
- SH3RF1 (SH3 domain containing ring finger 1)
- MX1 (MX dynamin like GTPase 1)
- ANXA3 (annexin A3)

Decreased expression (100):
SERPINA1 SERPINE1 C3 SERPINA3 APOB GAPDH ENO1 FN1 HSP90AB1 MT2A IGFBP1 TIMP1 EEF2 GPC3 RPS27A HSP90B1 RPL23 FTL IGF2 SCD UBC RPLP1 RPS12 RPS8 HSP90AA1
LOC112694756 RPS6 PCBP2 RPS24 RPL11 CCL20 HSPD1 APOE RPL37A EPAS1 TPT1 NKD1 ITGA2 RPS19 LRMDA PABPC1 RACK1 AHSG MARCKS TMSB10 FBF1 RPS3 FNDC3B CFB NAP1L1
RPL5 RPL9 RPL34 RPL12 RPLP0 SVIL CTNNA1 RPS21 RPS14 HSPA5 SLC38A2 JUN RPL35A SDC4 LDHA SOD2 RRBP1 RPS5 RPL26 RPLP2 RERE PKM MAP4K4 PRRC2C ICAM1
CEMIP2 USP34 TNFSF14 RPL31 TOP1 RPS13 B2M RPL28 RPS29 RPS25 P4HB APOA2 LRRTM4 ATP1B1 ELL2 PEG10 RPS16 CST3 PDIA3 AMBP ERO1A KTN1 PHLDA1 SEPTIN9 IGF1R
